Organism: Mus musculus
Source: Enrichr library TF Perturbations Followed by Expression
Set type: genes differentially expressed after knockdown, knockout, mutation or overexpression of the named gene
Resource: http://www.ncbi.nlm.nih.gov/geo/

Up-regulated or higher (330):
Igfbp5, Abcc3, Capn8, Cst3, Hp, Nedd9, App, Cdh13, Nek7, Col3a1, Nrxn3, Slc5a7, Osmr, Esr1, Ints6l, Gas6, Phkb, Rgs2, Ppfibp2, Slc44a4, Jun, Mlph, Tnfrsf21, Islr, Malat1,
Apod, Eps8, Adamts12, Ptn, Snora7a, Lama2, Nupr1, Mme, Rnf130, Ano1, Rps7, Col1a1, Sgce, Lpin1, Aldh2, Il17b, Gclc, Scn7a, Agtr1a, Cxcl14, Il5, Tmem86a, Lgals1, Scarna13, Rnf103,
Rps18, Ltf, Itm2c, Sh3d19, Etv1, Piezo2, Slc38a11, Csrnp1, Vtcn1, Scarb2, Slc25a23, Sh3bgrl, Sparcl1, Tmem176b, Nid1, Rev3l, Setx, Alpl, AMD1P2, Nrg4, Btg2, Sik1, Ifitm2, Krt71, Plxdc2,
Rplp1, Zhx1, Itga1, Rpl3, Sft2d2, Rpl36a, Cdk19, Stat5a, Ndrg2, Mtmr10, Rps5, Clip4, Tmed3, Actg2, Gpc6, Tmprss13, Rcbtb2, Nfil3, Mr1, Ube2q2, Akt3, Eif4a2, Tob1, Tmprss2, Podxl,
Ednra, Gng12, Eln, Tanc2, Egr1, Atraid, Smim3, Lamc1, Snora73b, Zeb1, Svil, Mfap2, Rbpms, Bhlhe41, Tgfb3, Crispld1, Slc43a3, Cdh11, Selenop, Rps4x, Vim, Pdgfc, Wsb1, Gas1, Pdgfra,
Slc7a2, Errfi1, Itm2b, Nbea, Mgp, Fcgrt, Cck, Snord14d, Pgr, Gem, Slc25a36, Cdk8, Bgn, Pdgfrb, Trps1, Rps17, Lrp1, Atp6v1b1, Cnn1, Zbtb20, Igfbp3, Fn1, Erbin, Dpt, Crct1,
Jund, Arl6ip5, Hey1, Rps20, Serpinf1, Serping1, RNA28S5, Abca1, Col15a1, Hsd17b11, Rpl35a, Krt7, Mylk, Klf4, Dusp1, Ddi2, Wfdc2, Tcn2, Vkorc1, Zbtb8a, Fabp4, Dst, Col6a1, Tagln, Nedd4l,
Mfge8, Rgs5, Krt25, Crabp1, Tcf4, Krt14, Hpse2, Snord104, Adgrf5, Gsr, Snora16a, Tchh, Jak2, Myh11, Ly6e, Apoe, Prom2, Ido1, Atf3, Pdlim3, Papln, Gpx3, Lamp2, Pcf11, Plet1,
Tgfbr3, Myb, Rbms3, Aebp1, Lpin2, Tlcd4, Rny3, Junb, Mmp2, Id2, Tox2, Oxtr, Lcn2, Cav1, Fhip1a, Xbp1, Chka, Fos, Gadd45a, Ddx5, Cp, Col6a3, Ctsl, Grina, Prelp,
Tiparp, Lum, Mylip, Hspa1b, Reck, Lipa, Dipk1a, Lgr5, Cdo1, Igfbp7, Acta2, Col6a2, Cd24a, Snora44, Sftpc, Tgm2, Xist, Emcn, Cpq, Gadd45g, Dkkl1, Rps10, Rmnd5a, Axl, Phyh,
Mfsd2a, Entpd1, Syn2, Nr4a1, Glg1, Snora69, Sparc, Fgfr1, Bace1, Myl9, Cav2, Fxyd2, Rmrp, Nrbp2, Erbb3, Ssbp2, Plekhb1, Rps9, Amd1, Cd36, Olfml3, Aqp5, Ppp1r12a, Gatm, H1f2,
Col1a2, Cdh5, Prdx6, SNORA3A, Ccdc80, Txnip, Il13ra1, Runx1, Qsox1, Heg1, Mfap4, Snord82, Gsn, Snord57, Fmod, Inmt, Pros1, Ktn1, R3hdml, Snora73a, Slc12a2, Timp3, Aff4, Ndrg1, Krt18,
Mkln1, Aoc1, Eef2, Pmp22, Trib1, Lifr, Fstl1, Mcl1, Prlr, Arg2, Agps, Dcn, Coro2a, Ar, Rps28, Park7, Ccl3, Clec2d, Postn, Fbn2, Slc5a5, Glul, Fbxw11, Zbtb16, Itih5,
Il6st, Cd200, Cab39l, Fosb, Cd164

Down-regulated or lower (216):
Actl6a, Adgra3, Anxa3, Anxa5, Ap1ar, Arhgdia, Arpc1b, Asf1b, Atp5if1, Atp5mc1, Aurkb, B2m, Banf1, Basp1, Bub1, Bub1b, Cacybp, Canx, Ccna2, Ccnb1, Ccnb2, Ccnd1, Ccnd2, Ccny, Cd44,
Cd79b, Cdca7, Cdk1, Cdk2ap1, Cdk4, Chsy1, Cks1b, Cks2, Cldn4, Clu, CMAHP, Cnn2, Cnot9, Col17a1, Coro1c, Crip1, Crispld2, Cse1l, Ctse, Cxcl13, Dctd, Dnmt1, Dynll1, Dynlrb1, Ect2,
Eftud2, Ehd3, Eif3b, Emb, Eno1, Exosc8, Ezh2, Fermt1, Ffar4, Fgb, Fgg, Fxyd5, Gabrp, Gapdh, Glycam1, Golim4, Gpx2, Grb14, Gsta4, H19, H1f1, H1f5, H2ac1, H2ac15, H2ac21,
H2ac25, H2ac4, H2ac7, H2az1, H2bc1, H2bc14, H2bc3, H2bc6, H2bc7, H2bc8, H2bc9, H3c10, H3c11, H3c2, H3c3, H3c6, H4c1, H4c12, H4c16, H4c2, H4c3, H4c4, H4c6, HIST2H4A, Hmgb2,
Hmgn2, Hsp90aa1, Hsp90b1, Hspb1, Hspd1, Hspe1, Il33, Isoc1, Jpt1, Jpt2, Jup, Kif23, Klf5, Kpna2, Krt19, Krt6a, Lamb3, Large2, Lgals7, Lmcd1, Lmo4, Lsm12, Lsm8, Mcm2, Mcm4,
Mcm5, Mcm7, Mest, Mif, Mir675, Mki67, Mlf2, Moxd1, Mrps21, MT2A, Ncaph, Ndufs7, Nrg1, Nucks1, Nutf2, Ostc, Pcna, Pcp4, Pdgfa, Pdia4, Plk1, Plp2, Plrg1, Polr2f, Polr2k,
Prep, Ptbp1, Ptges3, Rac1, Racgap1, Rad18, Ranbp1, Rfc4, Rnf126, Rpl41, Rrm1, Rrm2, S100a6, Sack1b, Sat1, Scarna17, Sdc1, Sema3b, Septin11, Serinc2, Serinc3, Serpinb10, Serpinb11, Serpinb5, Set,
SGO2, Sigmar1, Sinhcaf, Slc6a15, Slc7a5, Smc4, Snai2, Snrpe, Sostdc1, Sox9, Sprr1a, Srsf2, St8sia6, Stmn1, Sv2c, Sytl2, Tagln2, Tecr, Tenm4, Ticrr, Tinagl1, Tmpo, Tmsb10, Tpm4, Trim17,
Tspan18, Ttyh3, Tuba1b, Tuba1c, Tuba8, Ube2c, Uhrf1, Upk3a, Usp1, Usp18, Vcan, Wdr1, Wnt5a, Ybx3, Ywhae, Ywhah

Gene list: OVOL2 KO MOUSE GSE53923 CREEDSID GENE 1486
Study: GSE53923
